Organism: Mus musculus
Source: Enrichr library Gene Perturbations from GEO
Set type: genes differentially expressed after knockdown, knockout, mutation or overexpression of the named gene
Resource: http://www.ncbi.nlm.nih.gov/geo/

Up-regulated or higher (305):
2010004M13Rik, 4930523C07Rik, A130010C12Rik, Acss1, Actb, Adprh, Arhgdib, Arl6ip1, Arln, Armc3, Arpc2, Atf4, Atp1a1, Atp1b1, Atp5mj, Atp6ap1, AU020206, B2m, BC003965, Bcas2, Bcl2a1b, Bcl2a1d, Blvrb, Bola2, Btk,
Bud31, Capg, Casp8, Ccr6, Cct6a, Cct8, Cd274, Cd55, Cd72, Cdca7, Cetn3, Cfp, Ciita, Clic4, Clk1, Cmtr1, Cnr2, Copb2, Cops9, Cox17, Cox4i1, Cox6a1, Coxfa4, Csrp2, Cstf3,
Ctsc, Cuedc2, Cxcr5, Cyb561a3, Cyp4f18, Cytip, D730003I15Rik, Dctn5, Ddx25, Dennd4a, Dgkq, Dmac1, Dok3, Dpp4, Dynll1, Dynlt2b, Eef1a1, Eef1b2, Eef1g, Egr3, Eif1, Eif3f, Eif3i, Eif4a1, Eif4h,
Elob, Erdr1x, Erich5, Esyt1, Evl, Fam169b, Fcer2a, Fchsd2, Ffar2, Fth1, Gapdh, Gar1, Gbp3, Gde1, Gimap6, Gimap7, Gm10029, Gm12816, Gm4832, Gpx1, Grcc10, Grk2, Gstp1, Gstt2, Gtpbp2,
H2-DMb1, H2-K1, H2-Ob, H2az1, H3f3a, H3f5, Hcst, Helz2, Herpud1, Hibadh, Higd2a, Hint1, Hnrnpab, Hnrnpm, Hsd17b10, Hsd17b8, Hspa8, Hypk, Ifi27, Ifi27l2a, Ifi30, Ifi47, Imp3, Igip, Il12a,
Immp2l, Impdh2, Ip6k1, Irf8, Jtb, Kcnab2, Klhl6, Kynu, Lamtor4, Ldb1, Lgals3, Lgmn, Lpxn, Luc7l3, Ly6d, Lynx1, Mcl1, Mcts1, Med28, Mgrn1, Micu2, Mif, Mir17hg, Morc3, Morf4l2,
Mrpl23, Mrpl33, Mrpl52, Mrpl54, Mrps17, Mrps18c, Msh6, mt-Cytb, Mtpn, Myl4, Mzb1, Ndufa10, Ndufa13, Ndufa2, Ndufa7, Ndufv2, Nme1, Nme7, Nod1, Npm1, Npm3, Npm3-ps1, Nsa2, Nup210, Odc1,
Ostf1, Otud5, Pa2g4, Pabpc1, Pabpn1, Paip2, Park7, Pdcd2, Pdcd2l, Pdia4, Pdlim1, Pelo, Pfdn5, Pfn1, Pigbos1, Plac8, Plgrkt, Plrg1, Polr1c, Polr1d, Polr2g, Pou2af1, Ppa1, Ppia, Ppib,
Ppid, Ppp1ca, Ppp2ca, Prdx1, Prep, Prf1, Prps1, Psma2, Psma4, Psma7, Psmb4, Psme1, Ptpn18, Rab26os, Rab2a, Rac2, Rasgrp1, Rasgrp3, Rdm1, Resf1, Retreg1, Rhbdf1, Rhbdl2, Rnaset2b, Rnf44,
Rnps1, Rnu6, Rpl10a, Rpl13a, Rpl18a, Rpl23, Rpl24, Rpl26, Rpl29, Rpl3, Rpl32, Rpl36al, Rpl36a, Rpl41, Rpl7a, Rplp1, Rps11, Rps12-ps24, Rps13, Rps15, Rps26, Rps27l, Rps29, Rps3, Rps3a1, Rps4x,
Rps5, Rps7, Rps8, Rras2, Rtcb, Rtl6, Rtraf, Rubcn, S100a10, S100a11, Samd9l, Sdf2, Sec13, Sell, Sem1, Septin11, Serpina3f, Serpina3g, Sesn1, Sfxn1, Sms-ps, Snhg12, Snrnp25, Snrpd2, Srr,
Srsf1, Tcp1, Tmem185b, Tmem256, Tmem50a, Tmsb10, Tpm4, Tra2a, Tram1, Trim34a, Trio, Tsc22d3, Tubgcp2, Ubl5, Uqcr10, Uqcrc2, Uqcrh, Urod, Use1, Vdac2, Vdac3, Vmn1r65, Vpreb3, Wdr89, Xlr4a,
Xtbd1, Zeb1os1, Zfas1, Zfp511

Down-regulated or lower (295):
2310033F14Rik, 3830612M24, A830080H07Rik, Abhd16a, Acaa1a, Actr1a, Adgre5, AI467606, Aip, Akna, Aldh2, Aldoa, Apobec3, Arhgap45, Arhgef3, Arl8a, Arpc3, Atg16l2, Atp10d, Atp1b3, Atp2a3, Atp5mc3, Atp5mf, Atxn2, AW549877,
B3gnt5, B3gnt8, BC037034, Bcl6, Bicral, Blk, Brms1, Bscl2, Btg1, Camta2, Cbx7, Cd19, Cd52, Cd74, Cd79b, Cd82, Cdc42ep3, Cdv3, Chchd10, Chst3, Clec2d, Coro1a, Coro1b, Cotl1, Cox5a,
Cpm, Csk, Ctsh, Cyba, Cyth4, D6Mit97, Dazap2, Dennd3, Dpp7, Dtnbp1, Dtx1, Dusp2, Eeig1, Egr1, Eif4a2, Elf1, Elovl5, Emp3, Ephx1, Erp29, Ets1, Fcho1, Fgd2, Fhip2b, Fos,
Gadd45g, Gimap1, Gimap9, Glg1, Glo1, Gm11346, Gm2a, Gm6548, Gm6988, Gnptg, Gpr183, Gps2, Grina, H1f2, H2-Ab1, H2-D1, H2-DMb2, H2-Eb1, H2-Oa, H2ac10, H2ac12, H2ac13, H2ac15, H2ac20, H2ac22,
H2ac7, H3c13, H3f3b, H4c1, Hba-a1, Hbb-bs, Hbb-bt, Hdgfl2, Hhex, HIST1H2AP, Hsp90b1, Hvcn1, Icam2, Il27ra, Inafm2, Irf2, Ist1, Itgb7, Itm2b, Itpr1, Junb, Klf2, Klf6, Klhl17, Laptm4a,
Laptm5, Lbh, Lbr, Llgl1, Lmo2, Lpar6, Lrp10, Ly6a, Ly6e, Lyl1, Lypla2, Maf1, Malt1, Map3k1, Map4k1, Mapk14, Mark2, Mast3, Matr3, Mbnl1, Mcoln2, Mef2c, Mien1, Mknk2, mt-Co2,
mt-Nd1, mt-Nd4, Mvb12a, Myo1g, Napsa, Ndufa6, Neat1, Necap2, Npepl1, Nrdc, Nrm, Nrros, Nsmce1, Ormdl3, Otulin, Pip4k2a, Plcg2, Plcl2, Pld4, Plekha2, Plekhg2, Pnkp, Pold1, Ppp1r15a, Ppp1r18,
Ppp4c, Prcp, Prelid3b, Prkcb, Prkd2, Prr13, Prr14, Prr33, Pskh1, Psmb1, Psmc4, Psmd4, Ptp4a3, Ptpn6, Puf60, Pwwp3a, Rab5c, Rab8b, Rabac1, Rabep2, Ralbp1, Ralgps2, Rap1b, Rcsd1, Rela,
Rnase6, Rnf130, Zfp36, Rnf145, Rpa1, Rpl12, Rpl27a, Rpl28, Rpl31, Rpl34, Rpl35, Rpl37, Rpl39, Rpl9, Rplp2, Rpp21, Rps14, Rps16, Rps19, Rps2, Rps21, Rps24, Rps6, Rps9, Sash3,
Satb1, Sbk1, Scd1, Sdc4, Sec11c, Selenot, Sema4b, Serinc3, Serp1, Setd2, Sh2d2a, Sh3bgrl3, Sh3bp2, Shisa5, Slc44a2, Slx4, Smarcd2, Smim14, Snn, Snx2, Snx8, Sorl1, Spcs1, Spop, Srpk3,
Srsf2, Srsf5, Ssu72, Stk17b, Stk24, Stk4, Stt3b, Stx7, Sumo2, Sun2, Tagln2, Taldo1, Tap2, Tapt1, Tax1bp1, Tbk1, Tgfbr2, Tk2, Tlk1, Tmem109, Tmem126a, Tmem200b, Tmod3, Tnfrsf13c, Tpd52,
Trib2, Trim26, Trim28, Triobp, Txnip, Ubb-ps, Ubg, Uba52, Ugcg, Ulk3, Vamp8, Vps28, Was, Wbp1l, Xbp1, Ypel3, Ythdc1, Zc3h12d, Zfand3, Zfp36l1

Gene list: Trim28 KO in the B lineage mouse GSE34446 sample 3097
Study: GSE34446
